TRPM4
Homo sapiens, Harmonizome dataset LINCS L1000 CMAP CRISPR Knockout Consensus Signatures

transient receptor potential cation channel, subfamily M, member 4. The protein encoded by this gene is a calcium-activated nonselective ion channel that mediates transport of monovalent cations across membranes, thereby depolarizing the membrane. The activity of the encoded protein increases with increasing intracellular calcium concentration, but this channel does not transport calcium. Two transcript variants encoding different isoforms have been found for this gene. [provided by RefSeq, Aug 2010] (NCBI Entrez Gene Database, 54795)

Link: https://ncbi.nlm.nih.gov/gene/54795
Set type: gene perturbation
Association: gene-gene associations by differential expression of gene A following perturbation of gene B
Measurement: gene expression by L1000 assay

Increased expression (250):
SRPX, TLCD3A, IKZF1, LSM5, STAP2, CXCL14, ADGRF5, CALML5, DSG1, C7, TYRP1, PLK1, KLK11, F2RL1, MARCKSL1, DEGS1, ADH1B, UBE3B, CXCL12, UGT2B17, MLPH, NETO2, RPL36, IGFBP2, HSPG2,
HOPX, IL13RA2, PTGER4, VWF, DSC1, CDC25B, LIG1, CCL19, CHPT1, NVL, CDCA4, PHF10, LAPTM4B, NELL1, ERAP2, ETFB, MYH10, PIEZO1, METRN, DLK1, COL6A2, FABP4, CHP1, MCAM, ADGRG6,
PACSIN2, KRT1, NSG1, LORICRIN, POLR2L, NXN, UGT2B15, MCOLN1, SST, NFATC3, RORA, LUC7L3, GCH1, MALL, SLC25A14, IFI27, TCIM, ABCA8, SHCBP1, TGFBR3, E2F2, SRM, TBCD, SDC1, FDXR,
JPT1, CLCA2, MYBL1, TPPP3, LGALS3BP, PALMD, KIF14, CIT, TUBA1A, PAPSS2, SORBS2, IKBKE, CDH5, NPEPL1, KRT2, MRPS16, HAL, CLEC2B, DSC2, AKR1B10, GEMIN4, LAMP3, ENAH, STUB1, LGALS13,
ITK, RNASET2, AOC3, ADAT1, NINL, AMDHD2, MYH11, GPX4, INAVA, ZDHHC11, COQ8A, KCNN2, SCUBE2, SFTPD, OASL, HOXD1, AQP3, SLC47A1, PROM1, S100A10, LY6D, HSD17B2, CTDSPL, BST2, PFKL,
IL6R, SORBS3, GPX3, PLCXD1, COL18A1, ACTA2, EPHB4, BCHE, APOD, TTC19, DDX60, CD3D, CX3CL1, CFTR, CCNF, XIC, GCG, DYNLL1, NUDC, BCL11B, GPR171, MYO1D, RPIA, CDC20, PLA2G1B,
GGCT, ID1, CCN2, PMEL, FAM111A, ICMT, GUCY2C, SFTPC, RANGAP1, GSTT1, PHKA1, CCL21, CD3G, NEDD9, UBR7, SCGB1A1, MEX3D, PLEKHA1, FGFR1, FOXM1, ATP5F1D, PPP1R13B, FST, CASP10, GGA1,
GNPTAB, XPO6, DYNLT1, VKORC1, FRZB, IMPA2, SPRED2, KLF11, CLK2, SLC75A1, PDLIM2, CCNA2, LYPD3, ZNF750, TBX3, DUS1L, TTLL12, APOL2, PRDX4, ETS2, SNRPF, MT1HL1, LSS, JAG2, UNG,
JCHAIN, TACC3, HSD3B2, BPHL, CTNNBIP1, MMRN1, SMTN, PIK3CD, A2M, FILIP1L, LMNB2, ALDH7A1, DNAJC11, SP110, SULT2A1, NOP56, RBM26, HPGD, KRT10, DKK3, TRIM28, METTL17, PKD1P1, GUSB, GOLGA8H,
CDSN, SH2D2A, CDCA3, MX1, RRAS2, RGS12, AKT1, NES, MPRIP, TMEM204, FASN, ZFP36L2, GTSE1, CLUH, FBLN5, WNT4, ESYT1, ARID4A, MYO1B, F2R, DCXR, CYP2A6, MTMR11, NKG7, ECHS1

Decreased expression (250):
SNAP25, BEX1, SYT1, H2AC6, AKR1C3, HERPUD1, BASP1, F13A1, CPD, CLU, HBD, CFB, DNAJB9, CCNG2, KRT18, CARMIL1, RB1, MNDA, GATM, S100A9, TNFAIP6, TMEM176B, SERPINA1, NNMT, CLDN10,
DDIT3, GRIA2, CD9, TPD52L1, LYN, ASNS, SLC1A3, CCL4, G0S2, SELENOP, SLC2A5, S100P, BLNK, INHBA, FAM107A, COL11A1, FPR1, SCRG1, TIMP3, VCAN, BPGM, NEFH, SOX9, KRT23, NAMPT,
GLUL, ATP6V1C1, STC2, DNAJC6, BTF3P11, MAGEA3, HMGCS2, SLC4A1, CEMIP, S100A8, SLC7A11, SERPINI1, AKR1C2, GOLT1B, PHLDA1, SV2B, VSIG4, PPP1R15A, SLC2A3, PCLAF, BICC1, NEAT1, EREG, ABHD6, RGS1,
FCER1G, CLDND1, EGR1, KRT7, TSPAN1, SERPINA3, ASS1, STMN2, CDK14, SPOCK1, RNF13, PUF60, PDCD10, FRS2, CPA3, CAPG, VSNL1, COL5A1, SLC12A8, PTPRD, ALAS2, SIRT3, LMBRD1, PPBP, SLC38A1,
CLEC4A, DACT1, COBL, TPBG, CHI3L1, ALOX5, LTF, EVI2A, PTPRO, UGT8, CXCL3, CYP1B1, INA, IFNGR1, FBN2, MS4A6A, DOK5, POLR2D, MNAT1, ZBTB38, RCBTB2, LXN, SELENOT, CALB1, NPL,
SLC30A1, LARP6, CSTA, FOS, PLOD2, ITGAM, CX3CR1, GPX1, CD86, TBC1D9, FCGR2A, DEPTOR, CXCL8, CD14, GADD45A, C3AR1, AGT, MMP12, STEAP1, ZNF91, TSPAN5, AIM2, ABHD4, ZNF652, GLRX,
NEBL, KDELR3, TNFAIP8, CHAC1, NCF2, CGRRF1, BTG2, ZIC1, SAT1, CXCL2, TPM4, MS4A4A, TXNDC9, VDAC1, PDZK1, HCK, CD163, TPST2, WFDC2, NCF4, ANXA2P2, ARPP19, SCD5, XPO7, TSPAN31,
F3, H2BC5, DUSP1, DAB2, TRAM1, YPEL5, CRYAB, TCN1, TPD52L2, CDC42SE1, LRRC17, SLC2A1, HSPA6, NUCB2, RAB6B, OLFML2B, CD37, HBP1, AUH, ERP44, NAV3, CYBB, PLBD1, TJP2, HK2,
EMC2, AHSP, MAFB, CES1, DACH1, UBR5, GFAP, MINDY1, FNDC3B, MYT1L, KHDRBS3, ATP8B4, DSE, EMP1, RSL24D1, CHIC2, IGFBP5, RPRD1A, TMEM176A, PLSCR1, PSAT1, PFKFB3, TYROBP, CCL18, PENK,
CHGB, GTF2B, SERPINB8, GZMB, MDM2, TEX10, UAP1, LITAF, CTNNA1, PPP1R1A, NPTN, PJA1, VEGFA, UBE2E1, MAFF, KRT19, ANKRD10, CEL, PIK3CB, SCARB2, BLVRB, TPM2, PDP1, GAD1, SOD2
